Gene set: Plicamycin_SNU-423
Species: Homo sapiens
Database: Harmonizome dataset Tahoe Therapeutics Tahoe 100M Perturbation Atlas
Description: Plicamycin perturbation in SNU-423 cell line (Tahoe Therapeutics)
Set type: drug perturbation
Association: gene-drug perturbation associations by differential expression of gene following drug perturbation
Measurement: gene expression by RNA-seq

Increased expression (100):
- HSP90AB1 (heat shock protein 90 alpha family class B member 1)
- MYH9 (myosin heavy chain 9)
- SOD2 (superoxide dismutase 2)
- PTMA (prothymosin alpha)
- EEF1A1 (eukaryotic translation elongation factor 1 alpha 1)
- NAMPT (nicotinamide phosphoribosyltransferase)
- OGA (O-GlcNAcase)
- NAV2 (neuron navigator 2)
- NPM1 (nucleophosmin 1)
- RPS12 (ribosomal protein S12)
- PABPC1 (poly(A) binding protein cytoplasmic 1)
- TOP2A (DNA topoisomerase II alpha)
- NT5C2 (5'-nucleotidase, cytosolic II)
- ZNF292 (zinc finger protein 292)
- MSN (moesin)
- SPAG9 (sperm associated antigen 9)
- RB1CC1 (RB1 inducible coiled-coil 1)
- MATR3 (matrin 3)
- ARRDC3 (arrestin domain containing 3)
- TSC22D2 (TSC22 domain family member 2)
- TNIP1 (TNFAIP3 interacting protein 1)
- TMSB4X (thymosin beta 4 X-linked)
- HNRNPA1 (heterogeneous nuclear ribonucleoprotein A1)
- RPLP0 (ribosomal protein lateral stalk subunit P0)
- GOLGA4 (golgin A4)
- MXI1 (MAX interactor 1, dimerization protein)
- CTNNB1 (catenin beta 1)
- RPL7 (ribosomal protein L7)
- FHIP1A (FHF complex subunit HOOK interacting protein 1A)
- ESYT2 (extended synaptotagmin 2)
- ANLN (anillin, actin binding protein)
- ELL2 (elongation factor for RNA polymerase II 2)
- HIF1A (hypoxia inducible factor 1 subunit alpha)
- GLS2 (glutaminase 2)
- CADM1 (cell adhesion molecule 1)
- PICALM (phosphatidylinositol binding clathrin assembly protein)
- NAP1L1 (nucleosome assembly protein 1 like 1)
- HMGB2 (high mobility group box 2)
- CENPF (centromere protein F)
- RNF145 (ring finger protein 145)
- CNNM2 (cyclin and CBS domain divalent metal cation transport mediator 2)
- RBPJ (recombination signal binding protein for immunoglobulin kappa J region)
- MYL6 (myosin light chain 6)
- USP37 (ubiquitin specific peptidase 37)
- ATP13A3 (ATPase 13A3)
- PUM2 (pumilio RNA binding family member 2)
- BTAF1 (B-TFIID TATA-box binding protein associated factor 1)
- HNRNPH1 (heterogeneous nuclear ribonucleoprotein H1)
- CKAP5 (cytoskeleton associated protein 5)
- UBA6 (ubiquitin like modifier activating enzyme 6)
- BASP1 (brain abundant membrane attached signal protein 1)
- NGLY1 (N-glycanase 1)
- MIS18BP1 (MIS18 binding protein 1)
- USP9X (ubiquitin specific peptidase 9 X-linked)
- LCORL (ligand dependent nuclear receptor corepressor like)
- ARL6IP1 (ARL6 interacting reticulophagy regulator 1)
- DCBLD2 (discoidin, CUB and LCCL domain containing 2)
- HSPD1 (heat shock protein family D (Hsp60) member 1)
- SERINC1 (serine incorporator 1)
- AFDN (afadin, adherens junction formation factor)
- AKAP13 (A-kinase anchoring protein 13)
- PTK2 (protein tyrosine kinase 2)
- MKI67 (marker of proliferation Ki-67)
- DIAPH3 (diaphanous related formin 3)
- APP (amyloid beta precursor protein)
- MYOF (myoferlin)
- PDPK1 (3-phosphoinositide dependent protein kinase 1)
- TMF1 (TATA element modulatory factor 1)
- ZNF451 (zinc finger protein 451)
- SEC23A (SEC23 homolog A, COPII component)
- EPS8 (EGFR pathway substrate 8, signaling adaptor)
- RPS6 (ribosomal protein S6)
- KLF7 (KLF transcription factor 7)
- YWHAZ (tyrosine 3-monooxygenase/tryptophan 5-monooxygenase activation protein zeta)
- MLLT10 (MLLT10 histone lysine methyltransferase DOT1L cofactor)
- P4HA1 (prolyl 4-hydroxylase subunit alpha 1)
- PTPRJ (protein tyrosine phosphatase receptor type J)
- SMC4 (structural maintenance of chromosomes 4)
- FXR1 (FMR1 autosomal homolog 1)
- TRPM7 (transient receptor potential cation channel subfamily M member 7)
- MARCHF6 (membrane associated ring-CH-type finger 6)
- POFUT4 (protein O-fucosyltransferase 4)
- FLOT1 (flotillin 1)
- SPTBN1 (spectrin beta, non-erythrocytic 1)
- PLOD2 (procollagen-lysine,2-oxoglutarate 5-dioxygenase 2)
- ITCH (itchy E3 ubiquitin protein ligase)
- KMT2E (lysine methyltransferase 2E (inactive))
- PRRC2C (proline rich coiled-coil 2C)
- GPRC5A (G protein-coupled receptor class C group 5 member A)
- UBE2H (ubiquitin conjugating enzyme E2 H)
- SUCO (SUN domain containing ossification factor)
- DYRK1A (dual specificity tyrosine phosphorylation regulated kinase 1A)
- XPO1 (exportin 1)
- FMNL2 (formin like 2)
- TOP2B (DNA topoisomerase II beta)
- RLF (RLF zinc finger)
- ZNF148 (zinc finger protein 148)
- SET (SET nuclear proto-oncogene)
- MARK3 (microtubule affinity regulating kinase 3)
- RAI1 (retinoic acid induced 1)

Decreased expression (100):
- GAPDH (glyceraldehyde-3-phosphate dehydrogenase)
- VIM (vimentin)
- GLIS3 (GLIS family zinc finger 3)
- IGFBP3 (insulin like growth factor binding protein 3)
- HLA-B (major histocompatibility complex, class I, B)
- FN1 (fibronectin 1)
- MARCKS (myristoylated alanine rich protein kinase C substrate)
- FRMD4A (FERM domain containing 4A)
- FTL (ferritin light chain)
- IQCJ-SCHIP1 (IQCJ-SCHIP1 readthrough)
- AKAP12 (A-kinase anchoring protein 12)
- COL6A3 (collagen type VI alpha 3 chain)
- FTH1 (ferritin heavy chain 1)
- IER3 (immediate early response 3)
- BICC1 (BicC family RNA binding protein 1)
- VCAN (versican)
- GRIN2A (glutamate ionotropic receptor NMDA type subunit 2A)
- EXT1 (exostosin glycosyltransferase 1)
- TGFBI (transforming growth factor beta induced)
- AGAP1 (ArfGAP with GTPase domain, ankyrin repeat and PH domain 1)
- HLA-A (major histocompatibility complex, class I, A)
- CDH13 (cadherin 13)
- DST (dystonin)
- HMGA2 (high mobility group AT-hook 2)
- LDHA (lactate dehydrogenase A)
- UGCG (UDP-glucose ceramide glucosyltransferase)
- EGR1 (early growth response 1)
- MAGI2 (membrane associated guanylate kinase, WW and PDZ domain containing 2)
- DIAPH2 (diaphanous related formin 2)
- EDIL3 (EGF like and discoidin domains 3)
- CD44 (CD44 molecule (IN blood group))
- TANC2 (tetratricopeptide repeat, ankyrin repeat and coiled-coil containing 2)
- VCL (vinculin)
- RAI14 (retinoic acid induced 14)
- TFPI (tissue factor pathway inhibitor)
- ZFP36L1 (ZFP36 like 1 zinc finger CCCH-type)
- PAPPA (pappalysin 1)
- PDE10A (phosphodiesterase 10A)
- ADM (adrenomedullin)
- IMMP2L (inner mitochondrial membrane peptidase subunit 2)
- ZMYND8 (zinc finger MYND-type containing 8)
- SCD (stearoyl-CoA desaturase)
- ZSWIM6 (zinc finger SWIM-type containing 6)
- COL1A1 (collagen type I alpha 1 chain)
- BTG1 (BTG anti-proliferation factor 1)
- SFRP1 (secreted frizzled related protein 1)
- TPT1 (tumor protein, translationally-controlled 1)
- NDRG1 (N-myc downstream regulated 1)
- RND3 (Rho family GTPase 3)
- TMEM132D (transmembrane protein 132D)
- IFIT3 (interferon induced protein with tetratricopeptide repeats 3)
- TMSB10 (thymosin beta 10)
- C3 (complement C3)
- RBMS3 (RNA binding motif single stranded interacting protein 3)
- LOX (lysyl oxidase)
- HDAC9 (histone deacetylase 9)
- NHS (NHS actin remodeling regulator)
- CTSD (cathepsin D)
- SDK1 (sidekick cell adhesion molecule 1)
- TNS3 (tensin 3)
- IFI16 (interferon gamma inducible protein 16)
- CTSB (cathepsin B)
- SLC35F3 (solute carrier family 35 member F3)
- SERPINE1 (serpin family E member 1)
- TIMP2 (TIMP metallopeptidase inhibitor 2)
- RAB7A (RAB7A, member RAS oncogene family)
- NAV1 (neuron navigator 1)
- PHLDA1 (pleckstrin homology like domain family A member 1)
- ITGA3 (integrin subunit alpha 3)
- ATRX (ATRX chromatin remodeler)
- COL5A1 (collagen type V alpha 1 chain)
- SLC38A2 (solute carrier family 38 member 2)
- COL1A2 (collagen type I alpha 2 chain)
- STC2 (stanniocalcin 2)
- ABCA1 (ATP binding cassette subfamily A member 1)
- PTPRK (protein tyrosine phosphatase receptor type K)
- ZMIZ1 (zinc finger MIZ-type containing 1)
- EPAS1 (endothelial PAS domain protein 1)
- ARL4C (ARF like GTPase 4C)
- NABP1 (nucleic acid binding protein 1)
- RRBP1 (ribosome binding protein 1)
- MLPH (melanophilin)
- PLIN2 (perilipin 2)
- CLMP (CXADR like cell adhesion molecule)
- CITED2 (Cbp/p300 interacting transactivator with ED-rich tail 2)
- AHNAK (AHNAK nucleoprotein)
- P4HB (prolyl 4-hydroxylase subunit beta)
- IFIT2 (interferon induced protein with tetratricopeptide repeats 2)
- IL1RAPL1 (interleukin 1 receptor accessory protein like 1)
- P4HA2 (prolyl 4-hydroxylase subunit alpha 2)
- HMGA1 (high mobility group AT-hook 1)
- SOX5 (SRY-box transcription factor 5)
- IFI6 (interferon alpha inducible protein 6)
- HSP90B1 (heat shock protein 90 beta family member 1)
- SPARC (secreted protein acidic and cysteine rich)
- PNRC1 (proline rich nuclear receptor coactivator 1)
- MAML2 (mastermind like transcriptional coactivator 2)
- FRMPD4 (FERM and PDZ domain containing 4)
- ZBTB20 (zinc finger and BTB domain containing 20)
- KYNU (kynureninase)
